Organism: Homo sapiens
Source: Harmonizome dataset LINCS L1000 CMAP CRISPR Knockout Consensus Signatures
Set type: gene perturbation
Association: gene-gene associations by differential expression of gene A following perturbation of gene B
Measurement: gene expression by L1000 assay

Increased expression (248):
RRAGA, PROM1, PLIN2, HSPA1A, IFI6, MAGEA3, SGK1, KANK1, TIMM22, TXLNA, TSPYL5, NOTCH2NLA, PLAAT3, H2BC5, OXTR, TOB1, ELF5, HMGN3, PIP, KRT23, MICAL2, PRAME, HMOX1, IRS2, NCALD,
CEBPB, LIMS1, NAV2, LSM5, HTATIP2, EGR1, TNFRSF10B, MMP1, MYB, FOSB, IER5, CLGN, SLC20A1, TNFAIP3, UCP2, PAN2, SLC12A2, FTH1, GABRP, AGO3, FXR1, MBD1, SMURF2, RANBP6, CCP110,
DNAJA1, ALCAM, CXCL5, DDAH1, RCAN1, RRAGD, COBL, GAPDH, ALDH8A1, DRC9, HOXD1, BTG1, SNX11, PDLIM4, PARP12, LRRC8D, BCL2A1, VTCN1, LONP2, ZNF160, NFIB, SWAP70, LMO2, ARHGAP29, NUPR1,
ZDHHC6, KLHL24, ZNF721, MT1E, CXCL1, CEP170, CXCL8, PTK2, GUSBP3, CDH2, GLA, IL6R, SLC38A1, SLC26A2, DNAJB2, KRT14, SEPHS2, CXCL2, MTUS1, POLG2, RUNX3, IGFBP1, ADAMTS1, SCGB2A2, PXDC1,
MAP7, MBNL2, FNDC3B, HSPH1, GRAMD2B, PILRB, TBC1D8, NFAT5, ASS1, MAGEA12, MFAP3L, INPP4B, TPP1, TM4SF1, NNMT, KMT5B, CD55, CPS1, STXBP2, PPP1R14B, APOD, SOX10, MAOB, SERPINE2, KLK11,
MYO6, ZBTB10, CYB5R2, ITPKB, NAB1, ZBTB38, FBXW12, CYBA, MVP, USP3, BBX, USP7, PTGS2, ST3GAL6, CDR2L, GPX7, TGFBI, MOK, TOB2, WT1, DKK1, IRX5, PUM3, RPS27L, THBS1,
CST1, KLK7, TSC22D1, ARID4A, SERPINA1, INHBA, ARID5B, SS18L1, H2BC12, ATP8B1, DCT, TRIP12, KHDRBS3, UBAP2, RAB29, ZBTB18, SLC43A3, GPRC5B, TENT5A, TSLIG3A, HOXC6, AXL, SCGB1D2, HMGCS1, TIPARP,
BBOX1, TBC1D4, ADRB2, CXCL3, PRSS21, MCM2, HSPA2, GREB1, PDCD4, MRPS30, RUNX1, ITSN2, OAT, RANBP2, SLC30A1, PLK2, SLC39A14, PITX3, SPATA20, EFHD1, KRT7, PRTN3, DOCK9, SNF8, CLDN3,
MT1X, HERPUD1, CDKN1A, LGALS1, DUSP6, ALDH7A1, PLEKHB1, MUC16, CEMIP, DYNLL1, CFB, ELOVL5, PNN, COL9A3, RABGGTB, ODAM, NAT1, ITGAV, GADD45A, CDKN2A, REPIN1, MTIF2, CAPN3, NDE1, TMEM63A,
CES3, CTSD, DKFZP586I1420, XPNPEP1, ASTN2, SGCE, CROCCP2, HP, SLC27A2, BRD2, ASRGL1, CLCN7, BIK, BICD1, WASL, JMJD6, ZNF224, ROPN1B, OAS3, COL9A2, PLXND1, RTCA, KLHDC10

Decreased expression (250):
SSBP2 S100P HOPX RPS4Y1 AKR1B10 NELL2 SELENOP KRT13 DES AKAP8 FHL1 FGFR3 PLBD1 A2M TGFBR2 PITX1 SCNN1A SPINK1 SLC6A8 COPS7A FBLN1 CD99 ADH1B SPRR3 PLN
RARRES2 NFATC3 KRT6A PRDX2 CEACAM6 JCHAIN FCER1A PLA2G2A C1R CHRDL1 ENPP2 IMPA2 FRZB S100A7 LYZ SYNGR3 GZMA ENO2 TACSTD2 TNNC1 TSPAN1 FXYD3 GALNT7 LDB3 C7
S100A8 TPM4 COLEC12 HPGD MYL2 CAMK2N1 ACTC1 ACP3 PAK1 S100A9 DPYSL3 COL14A1 RCAN2 ID1 SPRR1B DPYD LMO3 NELL1 ALDH1A2 COMMD10 ACTA1 ACTG2 CD52 HBB BLNK
AKAP7 FCGR2B PPP1R3C GZMH SLIT2 RETREG1 CDS1 WNT5A SPARC CDH3 HSPB7 NDN CCND2 DENND1B SUCLA2 CLCA2 MOXD1 MYOT DHRS3 IFI16 ACAT2 GYPC LTB DCN SERPINB8
TTN SELENBP1 SUB1 PGAM1 PPP3CB NDUFS4 CFD MB SMCHD1 MMP12 TNNC2 RPS5 CHKB DSTN G0S2 OLFM4 SLN PGD AURKB RANBP1 FAM3C SLAMF7 ARG2 ITM2A CNTN1
CAV1 MYL1 GIMAP4 SORBS1 PTN LYVE1 DUOX2 GPR171 ANG NQO2 KLRB1 PPP1R1A TMEM230 LIMA1 PGK1 SEPHS1 TPM3 PLEKHO1 TCAP FLNA MYH2 CXCL12 NDNF ETS1 PTPN22
CLEC10A GNLY NRGN PI3 TFDP1 FEZ1 PTGIS FGL2 LMOD1 TCF21 CDCA4 FOXF2 CKM LDB2 FAM162A CFH SIVA1 SEMA3C FZD5 PRELP GPC3 UGP2 PRF1 CCNB1 PDLIM3
TSPAN13 OAZ1 VPS72 COXFA4L2 CPE CCNA2 PRMT1 EIF1AY RBM3 CAPZA2 IVL MYBPC1 HILPDA SPRR1A EEF1A2 SPINT2 ITGB7 CDCA3 HK2 TSPAN8 S100A2 CHEK2 RRM2 RHOA FLRT3
MYH11 PHB2 MPZL2 NUDT9 KDM5D NID1 ATP2A1 SCAMP1 PLCB1 EGLN3 SMAGP SRSF1 PYGM CYB5A FXYD1 EGR2 C1S IDH2 MAN1C1 PTGER3 GALNT12 NUDT11 EPHB4 METRN BLVRB
SKIC8 MFAP4 MMP9 DHRS11 NEK7 CALML3 STOM CD2 PDHB INAVA PADI3 PDE8B CLCA4 GSTT1 ATG5 ZFP36L1 MZB1 STAT3 IGF1 LY6D CARHSP1 RHOH CD209 IDH1 DSG3

Gene set: LRP6
low density lipoprotein receptor-related protein 6. This gene encodes a member of the low density lipoprotein (LDL) receptor gene family. LDL receptors are transmembrane cell surface proteins involved in receptor-mediated endocytosis of lipoprotein and protein ligands. The protein encoded by this gene functions as a receptor or, with Frizzled, a co-receptor for Wnt and thereby transmits the canonical Wnt/beta-catenin signaling cascade. Through its interaction with the Wnt/beta-catenin signaling cascade this gene plays a role in the regulation of cell differentiation, proliferation, and migration and the development of many cancer types. This protein undergoes gamma-secretase dependent RIP- (regulated intramembrane proteolysis) processing but the precise locations of the cleavage sites have not been determined.[provided by RefSeq, Dec 2009] (NCBI Entrez Gene Database, 4040)
Link: https://ncbi.nlm.nih.gov/gene/4040
